Organism: Homo sapiens
Source: Enrichr library LINCS L1000 Chem Pert
Set type: genes differentially expressed after treatment with a drug or compound
Resource: https://clue.io/

Up-regulated or higher (49):
ADAMTS5, ADIRF, AKR1C2, APOD, ARID5B, BASP1, BEX3, C1R, CAMK2N1, CD200, CDKN1A, COL1A1, CXCL1, CXCL14, DCLK1, DDX17, DNAJC12, EGFR, FAM13A, FOSB, GALC, GDF15, HSPB8, ID2, ID4,
INHBA, ITGBL1, KRT14, KRT17, KRT5, LAPTM4B, LDOC1, MTSS1, MXRA7, NAP1L3, NNMT, NRIP1, PERP, PIGB, PLA2G2A, PTGDS, RGS2, SERPINB5, SFN, SLC38A1, TCEAL9, TCF4, TM4SF1, TSPAN7

Down-regulated or lower (20):
- ACAT2 (acetyl-CoA acetyltransferase 2)
- ACTN1 (actinin alpha 1)
- CD99 (CD99 molecule (Xg blood group))
- CHI3L1 (chitinase 3 like 1)
- DDX3Y (DEAD-box helicase 3 Y-linked)
- ELAVL1 (ELAV like RNA binding protein 1)
- GLUL (glutamate-ammonia ligase)
- HBD (hemoglobin subunit delta)
- IARS2 (isoleucyl-tRNA synthetase 2, mitochondrial)
- MX2 (MX dynamin like GTPase 2)
- PDZK1 (PDZ domain containing 1)
- PEG3 (paternally expressed 3)
- PODXL (podocalyxin like)
- RPS4Y1 (ribosomal protein S4 Y-linked 1)
- SCGB1D2 (secretoglobin family 1D member 2)
- SCGB2A2 (secretoglobin family 2A member 2)
- SQOR (sulfide quinone oxidoreductase)
- TENT4A (terminal nucleotidyltransferase 4A)
- TFF3 (trefoil factor 3)
- TYRP1 (tyrosinase related protein 1)

Set: LJP008 A375 24H-decitabine-1.11
